Gene set: CA-17-XB39_1uM
Species: Homo sapiens
Database: Harmonizome dataset NIBR DRUG-seq U2OS MoA Box Gene Expression Profiles
Description: Dose=1uM, Hesperetin, Triglyceride Lowering Agents;TRPM3 Antagonists;Cytochrome P450 CYP1B1 Inhibitors;Lipid Lowering Agents;Antioxidants targeting CYP1B1, TRPM3 (Novartis, 72281)
Link: https://pubchem.ncbi.nlm.nih.gov/compound/72281
Set type: drug perturbation
Association: gene-drug perturbation associations by differential expression of gene following drug perturbation
Measurement: gene expression by RNA-seq

Increased expression (63):
RPL37, RPLP2, RPL38, RPS29, ROMO1, RPS27, NDUFA9, C19orf33, COX6B1, RPS21, COX5B, MRPL52, RPL36, MT1E, RPL37A, UQCR11, RPS15, DTYMK, UQCR10, POLR2L, HSPA8, SSR4, S100A2, NME1, ATOX1,
UBC, ATP5F1E, MTLN, TMEM109, NDUFB10, RPL35A, RPS14, NDUFA11, TALDO1, BOLA2B, RPL39, NDUFA3, POLR2F, ATP5ME, MRPL14, CISD3, ELOB, LAGE3, VPS28, TMEM258, TMSB10, PSMC3, PRDX5, OST4, ZNF593,
RPS26, NAA38, RPS10, TIMP1, TFDP1, RPL18A, COX8A, RPS3, SF3B5, UQCC3, NDUFA13, RPS19, TMA7

Decreased expression (8):
ZNF740, LRRC37B, EEF1A1, MEPCE, MYL6, SF3B6, PMEPA1, UBAP2
